Organism: Mus musculus (genes given as human orthologs)
Source: Harmonizome dataset RummaGEO Gene Perturbation Signatures
Set type: gene perturbation
Association: gene-gene perturbation associations by differential expression of genes across RNA-seq samples from NCBI GEO
Measurement: gene expression by RNA-seq

Increased expression (669):
RTF2, SLC4A2, SERINC2, SGTB, PSMB3, BMPER, CEP192, MERTK, RAB5IF, CDC45, POMP, FTL, MGST3, LCLAT1, MORC4, TUBB2A, NUP93, NRG1, RSPH4A, PIGQ, HADHB, LAMTOR1, HSD17B12, COQ4, ACAT1,
SCCPDH, MMD, USP20, MLYCD, FEV, DCAKD, RNF24, GPX2, HSD17B4, GRPEL1, NDUFS2, MMADHC, HMGB3, MPP1, ACSF2, ZC3H14, KLHDC2, GNPAT, UBTD2, REEP6, HIBCH, PCTP, HSD3B1, HMGCS2, ATP5MC3,
DHRS7B, MICOS10, HSDL2, TREML2, UCHL3, TLCD5, PHB1, GTF3C6, PSMD2, CARS2, PDZRN3, STAMBPL1, LPL, SDHD, TFCP2, SPIRE2, UQCR10, TMT1B, PSMD13, SLC25A10, PSMD5, AMIGO2, ZWINT, CCND1, TLCD2,
NCAPD2, THOC6, AIF1, SGCB, BBOX1, ABCC4, TRPM4, PDK4, MGLL, TYRO3, NAB1, FMO4, CYCS, DNAAF9, PSMD1, TMEM171, ANKRD13B, MYOM2, BKGD, PLGRKT, WDR18, LAMB3, PGD, ELOVL7, C6orf89,
MPPED1, SCAMP5, MPC2, CD36, ADTRP, GAPDH, FABP1, CDKN1C, SLC25A5, CCT7, CPOX, ARPP19, TTC39A, MTMR11, KLHL13, NCALD, BCL2L11, COG4, COQ3, TIMM17A, STAT5A, MLLT11, RETSAT, ID1, GLA,
PSMD6, RPS6KA3, OR11A1, NCAPG2, ACSS3, FBXL5, MEST, SLC16A11, C7orf57, ATP5F1A, PTK2, CLTB, SLC40A1, C11orf86, CTSB, RRM1, CCDC68, ACSL4, AHSA1, NT5DC1, DECR2, HAO2, S100G, HRK, BAG2,
MELTF, VDAC1, PSMB7, TMEM41B, DAB2, FADS2, CFP, RFK, PSMD11, NDUFS1, HSPE1, ADH1C, FIGN, SLC25A39, ACO2, PTP4A3, PSMB5, TRIM2, TALDO1, BSCL2, DCTN5, KIAA0930, CRAT, RUNDC3B, ATP1B3,
LONP2, AS3MT, SPI1, RFX4, PIGO, HYCC1, PSME1, TMX2, MFSD2A, SLC3A2, SKP1, SMOX, PSD4, NEURL1B, REP15, ZNF641, NSFL1C, RCAN2, CDKN2C, CCDC71L, TM6SF2, MCM5, ITGA2B, ACOT7, COQ6,
TCF24, COPZ2, ECI1, ACSF3, MREG, GFM1, NUDT5, SLC16A1, PALMD, PRLR, KDM6A, HACL1, LRRC25, CHIC1, FSCN1, LYRM7, IDI1, TRMT9B, DDHD1, ACAA1, PSMC3, PPP1R27, HMGCL, RIMS2, BOLA3,
SPRED1, CYSLTR1, USP5, DET1, NDUFA10, TMEM139, ELOVL5, ACYP2, PISD, TMCO4, ALDH9A1, TMCC3, PSMB4, IFNGR1, QTMAN, PKMYT1, GRAMD4, ATP5PO, MICU1, LY6D, TEKTIP1, PSMD7, PKP2, DECR1, ZMYND12,
ARHGEF5, FCER1G, REXO2, GPRC5B, HMCN1, PXN, LYPLAL1, ALS2CL, SUCLG1, TMEM135, DLST, DENND2B, ACOT8, AIG1, POLD3, DAPK2, MIGA1, MRPS22, COX6B2, SPC25, SOX30, SOWAHB, CBR1, GRAMD1B, STT3B,
PSMD8, ABI3, SMCP, MRAP, AGPAT3, NSMCE1, CSF2RB, TDP2, TCAF1, AGGF1, ARL8B, COPS3, NOL3, APMAP, ZDHHC21, SAMM50, ME1, MAP4K4, PSAP, SYNPO, TMEM120A, RNF186, GRK3, ASPRV1, TUBA8,
TNFRSF10B, PNP, CPN1, ODC1, FAM89A, ACOX1, NDUFV2, CHCHD10, SYT14, ATP6V1A, GALE, ITGAD, RAD51B, CCDC120, CHCHD2, NDUFAB1, ACAD11, SAMD9L, VLDLR, FPR1, DEF8, ACADL, UBE2M, PLBD1, PSME4,
SEC14L2, ANKS6, PSMB1, C1QBP, CDA, NAGK, NEK2, PSMC1, OSBPL7, AQP3, LACC1, ARHGEF10, BANF1, DUS2, MCM6, CA2, PEF1, SCAND1, SLC67A1, AOX1, PPM1H, SECISBP2L, ARAP2, SNRPA1, CREG1,
PSMC2, TGFBI, PLEKHA8, SLC27A4, EIF2S3, MTCH2, RTN4, SHD, EARS2, UQCRFS1, DGKH, MCM4, NCKAP5, EEIG1, PDHB, NID2, ABCD2, HSPA4L, CDX4, GPRASP3, ADAMTS15, CTPS2, PLEKHH1, FLVCR2, ECH1,
UCP2, PRDX3, CCT3, KATNAL1, DENND6B, ALMS1, CYP39A1, ACACA, LRFN3, BMAL1, FPGS, IDH1, ATP5PB, EHHADH, DNAH11, GFRA2, DCAF15, PBX1, FABP3, PRDM8, SMS, GAL3ST1, IDH3B, TMPRSS2, CPT2,
PSMD3, ETFB, FASN, CHI3L1, EMP2, MRPL16, ERC2, HSPD1, IDH2, TMEM170B, SRD5A3, ATP5F1B, SHCBP1, ST3GAL6, PROM1, BICDL1, ANO6, MARCKS, DMPK, PLXND1, OTOP1, CCDC69, CERS6, GGCT, CCDC141,
RNF145, IGFBP1, GSR, ABHD2, PGS1, KRT23, MSR1, PBDC1, PPP2R2D, DGKD, CA7, ABHD3, ARHGAP27, ACP1, STEAP2, KIRREL1, VWA8, HACD3, FAM178B, PPP2R5C, NCK2, PLA2G7, TYMS, GOLM1, LACTB2,
NMT2, SLC44A3, TRAPPC8, COA5, PRKCA, NPAS2, LYSMD2, IMPA2, TIMM8A, DOK2, CD1D, MYO1C, INSYN1, AMN, SEMA5B, CAND2, WDR89, ABHD6, EPHX1, CYC1, CTSD, PGAM1, TAPBP, PSMC5, MOGAT1,
MDH2, ABHD4, LPCAT3, NT5E, BTBD1, PSMD12, NADK, SCN4B, ZEB2, MTTP, KBTBD11, TNFRSF11B, CMTR1, ATPSCKMT, BMP8B, LRRC8B, CHMP4C, COQ9, CAPRIN1, PXMP4, GPAT3, MED12L, PLA2G6, HSPA9, KMT5A,
ATP5F1C, RRM2, VSIG4, REEP3, TEN1, ABCD3, TMEM245, ACADM, RALGPS2, KHDRBS3, TMEM64, PEX14, COQ5, APH1B, ALG5, TMTC2, SAR1B, PGK1, KHSRP, PSMA2, SYBU, PSMB2, PSMB6, XRCC3, ATP5MC1,
PAPLN, CDC42SE1, SARAF, SLC39A5, COX5A, HADHA, ANXA2, PRXL2A, TOR3A, CLTC, CHRNA2, LEPROTL1, STN1, RFC4, PYGO1, UCK1, PCSK5, LSM3, PRDX1, TTK, CTSE, AMMECR1, UBE2L6, PAPSS2, SETBP1,
EIF1AX, CERKL, TFCP2L1, MARCKSL1, PFN2, LRATD2, PRUNE1, ETFA, ACSL3, MROH2A, MTHFR, FERMT1, MPC1, VDR, PALLD, MAOB, NPNT, CPT1B, PHOSPHO1, PSMD4, TPM1, PTPN6, NDFIP2, ACSL5, HADH,
GHITM, PPCS, FAS, VAC14, RELL1, GOLM2, NDUFS7, TENM3, THAP12, CYP17A1, PSMA7, USH2A, SEMA3B, BSG, PSMC4, CSNK1E, KCTD2, CEP19, KCNMB3, FTH1, PAFAH2, ANKRD55, MMP13, NRP2, ASAP1,
AFP, DCBLD1, PLIN2, PLXNC1, SRXN1, CHCHD6, LRRC8D, SNX12, SPON2, HACD1, IGF2BP2, PLAAT3, SNX6, THNSL2, TRIM6, KIAA1549, SLC22A5, TECPR2, NBDY, SLC25A3, QPCT, NDUFB10, PTPA, ETFDH, CGA,
MAP4, SLC28A1, PDE4C, CLEC12A, TCF7, TTYH3, PSMG4, PHB2, IGSF11, STK16, KBTBD13, PLCL2, TMPO, PSMA5, LRP4, ACOT6, NQO1, RASGEF1B, CHCHD3, P2RY14, PSMC6, SLC6A19, PEX11A, SLC25A20, YEATS2,
EZH2, ARHGAP23, RHOD, SLC48A1, KRT20, VCP, SOD3, SH2D4A, CENPA, ACKR5, TOR1A, NNT, MKLN1, PCBD1, AP3S1, LGALS4, AGK, ESYT3, MCRIP2

Decreased expression (366):
ABCB1, ABCB10, ABCC9, ACADSB, ACP6, ACSL6, ACSM5, ADCYAP1R1, ADH4, AHCY, AHSG, AIFM3, AKAP13, ALAS2, ALCAM, ALDH16A1, ALDH1L1, AMBP, AMDHD1, AMOTL2, ANG, APEH, APOA1, APOA5, APOF,
APOH, ARID4A, ARRDC3, ASGR2, ASL, ASNS, ASPDH, ATF7, ATP11A, ATP11B, ATP11C, AZGP1, BAAT, BDH2, BHLHE41, C11orf42, C1orf115, C22orf39, C2CD2L, C5, C6, C8A, C8B, C8G, CA11,
CA14, CA3, CABP7, CADM4, CADPS2, CAPN8, CARMIL1, CASK, CAV1, CCPG1, CDC42EP1, CDIP1, CEBPA, CFH, CFI, CHFR, CLCN2, CLIC5, CLU, CNKSR1, COL27A1, CPN2, CPS1, CREB3L2, CREBL2,
CRIP2, CSRNP1, CTH, CTNS, CXCL12, CYGB, CYP27A1, CYP2U1, DACT1, DAZAP2, DBP, DBT, DCT, DNASE2B, DPY19L1, DPY19L3, DPYD, DRG1, DUSP1, DYNC2LI1, EBF2, EDRF1, ELL2, ELOVL3, ENPP3,
ERRFI1, ETFBKMT, EXPH5, EXT1, F12, F7, FAABTP, FAM47E, FBXW2, FBXW7, FETUB, FGFR1, FGG, FKBP11, FMN2, FN3K, FNDC4, FOXG1, FOXO4, FTCD, GABRB3, GALNT4, GC, GCC2, GFRA1,
GHRL, GID4, GLS2, GLTPD2, GNAI1, GNMT, GPLD1, GPT2, GRB14, GRM8, GSDMD, GYS2, HAL, HAPSTR1, HERC4, HGFAC, HGSNAT, HNMT, HOGA1, HPCA, HPX, HYAL1, IGF1, IGFBP4, IL12RB1,
IL1RAP, IL6R, INPP4A, IRF2, IRF2BPL, IRX1, ITCH, ITIH1, IVNS1ABP, JPH4, KAT6B, KCNAB2, KCNT2, KLF15, KLF9, KMO, KNG1, KYNU, LACTB, LARP6, LDB1, LDHD, LENG9, LGALS8, LPIN1,
LRIG3, LRIT2, LRRC3, LURAP1L, MAD1L1, MAFB, MAML1, MAML3, MAN2A1, MASP1, MASP2, MAST3, MBNL2, MCM10, METTL26, MGA, MGAT2, MIA2, MINDY3, MKNK1, MPDZ, MPV17L, MSL2, MTRF1, MXI1,
MYH10, MYLK, MYO1B, NAALADL2, NABP1, NALF2, NARF, NARS2, NBR1, NCAM2, NDRG2, NFIX, NME5, NMRAL1, NOA1, NOP53, NOX4, NRBP2, NTN3, NUCKS1, NUDCD2, NUDCD3, OCIAD2, OGFRL1, OMD,
OR13J1, OS9, OSBPL1A, P2RX4, PAXX, PCP4, PECR, PIK3C2A, PIPOX, PITX3, PKLR, PLEKHB1, PLPBP, POLR2A, PPIL6, PPP1R1B, PPP3CB, PPTC7, PRDX4, PREX2, PROC, PRODH, PROS1, PROZ, PSENEN,
PTTG1, RAB13, RABAC1, RAD54L2, RASSF1, RASSF3, RBBP9, RD3, RDH5, RDM1, RESF1, RETREG2, RFXANK, RIC8A, RIMS1, RNASE4, RNASEH2A, RNASEH2C, RNF144B, RPL3, RPP40, RPRD1A, RSU1, S1PR5, SAA4,
SARDH, SAT2, SCARB1, SCIN, SCNN1A, SDC2, SDC4, SDR9C7, SEC11C, SELENOO, SEPHS2, SERINC3, SERPIND1, SERPINF2, SERPING1, SFRP2, SGPP1, SLC10A1, SLC10A2, SLC15A5, SLC25A16, SLC2A5, SLC35E3, SLC35F1, SLC37A4,
SLC41A1, SLC49A4, SLCO1B3, SLU7, SMARCD2, SMG8, SOCS7, SPATA24, SPOP, SPOUT1, SRD5A1, SRI, SSR4, SSTR2, ST6GALNAC6, STBD1, STON1, SUSD4, SYNE4, SYTL1, TCAIM, TEDC2, TEF, TFF3, THTPA,
TIAM2, TK2, TMC7, TMEM167B, TMEM176A, TMEM176B, TMEM255B, TMEM50A, TNS1, TPMT, TPST1, TRIB1, TSC22D3, TSEN2, TSHZ2, TSPAN4, TXLNB, TXNDC15, UGP2, UPF2, UPP2, URAD, USP2, USP53, VKORC1,
VTN, WBP1, WDR82, YPEL3, ZBTB16, ZC3H10, ZDHHC14, ZDHHC4, ZDHHC6, ZFP62, ZMYM2, ZNF180, ZNF260, ZNF365, ZNF445, ZNF668

Set: GSE160373_1_v_7_pparg_mouse
gavaged dehpï¼x88625 mg/kg bwï¼x89 90 days [wt strain c57bl/6 liver sex male wild type agent bw) vs gavaged dehpï¼x88625 mg/kg bwï¼x89 28 days [ko strain c57bl/6 liver sex male macrophage specific pparg knockout agent bw) (RummaGEO, )
Study: GSE160373
Link: https://rummageo.com/term-search?q=GSE160373
